AD-51-LE62_10uM
Homo sapiens, Harmonizome dataset NIBR DRUG-seq U2OS MoA Box Gene Expression Profiles

Dose=10uM, Racepinephrine, alpha-Adrenoceptor Antagonists targeting ADRA1B (Novartis, 838)

Link: https://pubchem.ncbi.nlm.nih.gov/compound/838
Set type: drug perturbation
Association: gene-drug perturbation associations by differential expression of gene following drug perturbation
Measurement: gene expression by RNA-seq

Increased expression (1):
- VGF (VGF nerve growth factor inducible)

Decreased expression (6):
RPS27A, UBA52, RPS9, AP1M2, PSMB2, ANXA2
